Down-regulated Proteins In Cortex Of 10 Mon HD Q175 Mice Vs Q20 PXD005485
Mus musculus, Enrichr library HDSigDB Mouse 2021

Set type: gene signatures collected for Huntington's disease research
Resource: https://www.hdinhd.org/

Genes (31):
Ankrd63, Apoe, Bscl2, Camkk1, Camkk2, Chpf, Chuk, Cpne5, Cryab, Dnajb1, Dnajb5, Ears2, Gpt, Hspa1a, Htt, Itpr1, Lzts3, Mast3, Myl4, Pde4d, Pdp1, Plekha2, Prrt3, Rdx, Rtn4r,
Sdf2l1, Shc2, Stard8, Synpo, Wfs1, Zfp957
